Organism: Homo sapiens
Source: Enrichr library L1000 Kinase and GPCR Perturbations
Set type: genes differentially expressed after knockdown, knockout, mutation or overexpression of the named gene
Resource: https://clue.io/

Up-regulated or higher (300):
SEC14L3, GHRHR, HUS1, SLC66A3, SCARB1, NR5A1, ANGPT4, KIR3DX1, KCNA2, EPHA3, SUGP1, GP9, NPFF, SZRD1, ERICH1, CCN1, DRC4, KIAA1661, VAX2, NAT10, MRTFA, CROCCP3, GUCY2F, CINP, FOXD2,
HOXB8, CDKN2A-AS1, WAPL, GH2, CHRNA4, ESRRB, CCL23, ENTREP2, PIP5K1A, EMSY, ARHGEF15, ZNRF4, DYNC2LI1, NRL, REG1CP, OR1D2, DISC1, OR6A2, CYP2U1, GP5, SIRT4, SLC26A1, GDAP2, BCAP29, MADCAM1,
TTC23, ACVR1B, BRF1, DLGAP1, TRIM31, MKRN7P, GUCY2D, ADAM5, MAFK, FOXB1, ZNF335, CRYGA, NENF, DHX34, RERGL, DPY19L1, MBL1P, REN, LOC284244, SLC6A5, CCT8, OPRM1, OSBPL7, FGF23, ZNF771,
MUSK, SRRT, ITSN1, CEACAM4, RXFP3, MPL, TLE4, FSCN2, RXRG, ZKSCAN5, KCNQ3, AVPR1A, SLC4A5, BMP8A, LOC730227, PRDM16, P2RY4, BCAP31, SEZ6L, ZBTB17, RASL10A, OSBPL2, TSNAXIP1, CHRNB3, FOXL1,
INSL6, CHAT, MYCNOS, TEX28, PLOD3, FLJ20712, PRDM2, MBD1, ATOSB, DDX31, MAGEC3, LOC100129250, GTPBP4, CATSPERG, PYGO1, EEF1AKMT2, EXTL3, TRPC7, TACR3, POLL, FCAR, OPN1SW, FBXW10B, NR4A1, INTS15,
ADAM18, CAPN10, GTPBP1, LOC100093698, SNAPC4, GPR173, ARHGEF7, KLHL22, PIK3C2A, RETSAT, LMTK2, DLGAP2, CRYBA4, PAX7, BTBD7, SLA, DGCR11, NADK, IKZF1, IFT122, OMP, OR2S2, NKX3-2, DYRK1A, OR2F1,
LOC100130354, SSTR4, SOX14, SLIT1, LINC01565, TTI2, BICDL1, HTR2A, KCNQ1, SLC6A20, MYO15A, KIF26B, SETDB1, EXTL1, ULK4, IFT56, DOK3, FGF16, GPX5, RTCA, HS3ST3B1, PITX3, SCN10A, MAGEL2, TNN,
RANBP17, PLEKHA8P1, ETV3, BET1L, MC1R, HOXC5, OPRPN, SLC5A2, CD2BP2, HOXA2, LMBR1L, ZNF442, MYDGF, ATP5F1A, WRAP53, ATP9B, RRN3P1, CASR, ZBTB40, MGAT5, IFNA21, P2RX2, CEACAM3, CCDC87, NCDN,
SYF2, CCR8, BTK, KCNC4, DRD2, RAP1GAP, PAX2, NFRKB, THAP3, GAS8-AS1, OR1F2P, GRIN1, HTR1A, TIAL1, NBR2, CCT8L2, OR10C1, LRRC40, VAV2, CPLANE1, DGKQ, AKT2, LPAR2, ERP44, CAPN5,
FER1L4, RPL5, CD209, KCNE1, UNC45A, AGL, PLA2G2E, H2BC15, LILRB5, NUP88, KLHL25, RLBP1, DEPDC5, ACOT11, MC3R, PPP1R37, ZFP2, WNT2B, AVPR2, GJA9, CDON, PIK3R5, FGF6, GIPR, NPHP4,
PCDHGC3, MIER2, TTLL5, COLQ, CDX1, CCDC40, PIK3C3, NAV3, GON4L, CDKN2D, ORC5, PCDHGA3, ANGEL1, KDM4A, PIK3R4, PCNX2, KLHL35, EVI5, ADRA2A, MAU2, SNTG2, TPT1, ST8SIA2, GPR50, LHX5,
SIRT3, RCVRN, TPT1P8, GRIN2D, NCKIPSD, C1orf159, ARHGEF12, ERBB3, ADPRH, FAM204A, ABCD1, RASSF8, JRK, TP73, VPS50, WNT1, RGS12, FSTL4, NEUROG3, FZD9, IRS4, ZNF862, NPAT, TLL2, TCP10L3

Down-regulated or lower (300):
NCAPH2, AGFG1, HUNK, GABPB1-IT1, CACNA1I, ZNF646, TLX1, BMP6, HMGXB3, DEF6, PRKACG, TUB, HYDIN, PSMD11, LOC646934, PLK4, LANCL1, EVX1, HAUS5, COIL, CHST8, RAD51AP1, CLTC, KDM3B, SLC38A1,
FLJ11710, TPI1, GFER, PCYT2, TBL1Y, ERCC4, SH3BP2, LOC100130741, SOX12, CCN2, NFKBIL1, ATG7, CLCN1, LOC81691, MIS18A, STAMBP, KCNK10, SCLY, GRM7, TJAP1, RPL23AP53, NSFL1C, TIMM8A, SLC25A23, SIX5,
PICK1, PHLDB1, TUT4, MSH3, CIB2, KLF8, GRTP1, PHF3, HOXA3, AMN, PCIF1, TCF15, FGF21, THTPA, ZBTB14, USP5, SP2, H4C2, DIAPH3, PDXDC1, RAX, TRGV5, URB2, OPA3, EIF1,
CDKL5, DLK2, ZNF358, ARHGAP33, GRM6, FMO6P, WDTC1, KDM4C, CTCF, MTMR8, FAM149B1, HFE, CNBP, TONSL, PTPRS, MSL3, PGRMC1, FABP2, NPAS1, MVD, TSPAN9, LIMD1, HRH3, TOMM40, PHF8,
TBX10, GDF2, AOC4P, TNPO2, CHRD, KLRD1, GABARAP, SMO, SIPA1L3, LTK, CENPM, ZNF507, ASB9, IFNA7, FLJ13224, ACAD10, CCDC57, ETV6, MAL, CCNB1, H3-3B, LHPP, IL18BP, ACADS, ATP8B2,
LOC80054, MAPRE3, SRSF1, IKZF4, AGAP1, SDK2, TAAR2, MYOG, VWA7, CTAGE1, RNF185, EPHA5, APOM, EFCAB14, COX11, KIR2DS5, TYMS, KCNA3, SRSF7, KPNA2, KHK, ADAMTS7, SHCBP1L, GOLGA2P5, TPPP,
GSK3A, SHMT1, EHMT2, QTRT2, DLG4, CLIP1, TAS2R14, CYB5B, CCDC33, ARVCF, YIPF6, IL11, OR1F1, GLP1R, ANKRD36BP2, CLUHP3, WDR62, ENTPD2, CHERP, PFN1, FGF3, OR12D3, CA5A, BAG6, SLC25A38,
OSGIN1, NEK2, KCNJ12, MRPS15, SPDEF, CNOT1, ZNF76, GABRD, ANKMY1, ERCC8, CTPS2, RPUSD2, NR2C2, ANGEL2, PCBP1, ADGRD2, CACFD1, MATN1, RIT2, OGT, KDM8, PPARA, CES1P1, EFCAB11, CUL7,
ASIC2, GPATCH4, RNPEP, NCS1, CYP7B1, KIF5A, CCHCR1, ABCB9, SLC66A1, ZSWIM1, SIRT5, CFAP410, JPT2, TLE6, TRBC2, DOP1A, CIC, LMAN1L, SREBF2, PROZ, OR7C2, ZSCAN5A, MYO1C, STRN3, PRRC2A,
RAB28, OCLM, IRF2BP1, KIR3DL3, LYZL6, IBA57, DMAC2, DCAKD, KCNQ1DN, NUCKS1, SYMPK, ULBP1, JPH2, TRD, TADA3, PHF24, GMEB1, FANCA, DPF1, TRMT61A, ZNF444, MPZ, HJURP, POLR1G, LINC02249,
RUSF1, BPHL, SMIM8, PPARD, DUX1, MPPED1, HDAC6, USP11, CRCP, RBBP9, FASLG, TBX1, VAC14, AGFG2, RPL18, SMC1A, ZBP1, PRO2012, TMEM151B, PCYT1B, INF2, ZBTB22, GPR162, CPLX2, FOXP3,
ERC1, KIR2DL1, CEP63, AMELX, RBBP4, RMND5B, SCN2B, AKAP4, ZNF362, TFG, REEP2, PSME3IP1, ATP6V0A2, ERAP1, PEX3, KIAA0509, GMCL1, RPA1, PSMC5, ZFPL1, A4GALT, NIP7, PCDHA5, PHC3, CEP250

Set: SLK knockdown 96h HA1E
